Gene list: AMH
Organism: Homo sapiens
Source: Harmonizome dataset CM4AI KOLF21J CRISPRi Gene Perturbation Atlas
Set type: gene perturbation
Association: gene-gene perturbation associations by differential expression of gene A following perturbation of gene B
Measurement: gene expression by RNA-seq
anti-Mullerian hormone. Anti-Mullerian hormone is a member of the transforming growth factor-beta gene family which mediates male sexual differentiation. Anti-Mullerian hormone causes the regression of Mullerian ducts which would otherwise differentiate into the uterus and fallopian tubes. Some mutations in the anti-Mullerian hormone result in persistent Mullerian duct syndrome. [provided by RefSeq, Jul 2008] (NCBI Entrez Gene Database, 268)

Increased expression (271):
GCKR, S100A1, ACE2, LTF, HNF1B, ATOH7, VSX1, TUBA4B, MYO16, MYO1A, CLEC14A, LRRIQ4, ADAT3, F7, ALG10B, NLRP10, TNS4, C3, OR2D2, KCNE1, KCNE2, CRX, SHC4, OR4D9, SP6,
CHRNB4, NLRP7, FOXC2, LPO, STOML3, NKPD1, TMEM213, IFITM10, CHIA, XCR1, ISX, PSTPIP1, WNT16, SPACA3, TRPA1, TLDC2, OR7D2, UGT2B4, DHRS9, MAGIX, ANXA2R, PITX3, DBH, HEPN1, GTSF1,
LOC124901872, INHBB, LURAP1L, MAP3K7CL, SLC5A9, USP26, IL5, MS4A4E, OR52H1, OVOL3, FAM24A, OLAH, OR5P3, TRIM63, CCDC17, CFAP99, POLR2J2, RAB41, IZUMO1, CD48, GOLGA6L4, SPDYE6, GJA3, TMEM176B, PRELP,
CELA3A, GJB1, GUCY1A2, KCNJ9, DSG3, SIGLEC9, TLX2, GABRA6, ASPA, GLIPR1L2, GIMAP8, APOBEC4, EPB42, GDF10, TNNI1, WNT3A, RYBP, TM4SF1, MIP, TCHH, SIRPB1, SIRPB2, OSR2, PECAM1, SLX1B,
ALDH3B1, KLK7, KLK2, CHRNA1, LRRC15, ATOH8, CFAP100, TG, CFAP206, DNAAF6, AMH, ZCCHC18, CHI3L2, ANGPTL8, DEFB135, TBXA2R, RSPH10B, PCDHGA4, LMOD3, ODAD1, CCL15, IL19, CPHXL2, GFRAL, PLA2G12B,
PRPH2, PCDHAC2, MEIS1, CIMIP7, CNGB1, C22orf31, DRC1, CSNK2A2IP, NPM2, GOLGA8M, NLRP14, TSPAN19, SPDYE8, NT5C1B, LHX2, HSD11B1, TCAP, C8orf90, CLEC1A, WASL-DT, FAM240C, MOBP, RBBP8NL, HLA-DOB, PTH1R,
SLCO1C1, LIG4, MAGEB17, CIDEA, ERMN, TBPL2, FBXO39, FRG2C, PCDHGB1, GFI1B, SLC1A7, DACT3, CALML6, THEM5, BIN2, WDR64, CD8B, WFDC10B, MT1A, CARNS1, MAEL, LIMS3, HOXC13, OTOF, C6orf163,
CCER2, PLA1A, CXCR5, RAG2, CDHR5, ERICH6B, INHA, WFDC1, EBLN1, EDN1, RAB40A, CLDN34, MYH1, SCEL, CNTF, OTOGL, ZNF793, HMGN4, P2RY2, RPS6KA4, H2AC6, SURF6, MED1, OMA1, EBF1,
CFAP91, FOS, WDR76, AQP3, KPNA2, ZFAND2B, POLR1C, ICAM5, CRTC3, ZNF700, RBM48, ZNF675, SSH2, C8orf34, SKIL, TRIP4, MCRIP1, SON, TPRG1L, C5orf58, PDE1B, OGG1, SELENOS, C11orf96, RPL12,
ZDHHC6, ITGA7, RBM28, PALS2, MFSD12, BTBD17, PCDHGB7, PACRG, SMIM47, TEKT3, PKHD1L1, SLC47A2, MUC19, TMEM179, SBF2, ZSCAN5A, MTA2, ELMOD3, PCOLCE, METTL22, HNRNPR, HMGB3, ZNF275, ISCA2, NCAM1,
SLC45A4, AMT, ZSCAN2, RAB3IP, SAMM50, ARMH4, CAPN2, RLIM, SERTAD1, NUS1, NME7, H2AZ1, NAGS, MYH3, OR2A12, NDUFA1, CALR, KIF14, LIMD2, FASTKD2, TRIM47

Decreased expression (151):
POU3F4, ADAM33, NPSR1, RASSF10, SLC4A9, RPS29, ADCK5, SLC26A7, CHRNG, MROH6, SYPL2, C16orf86, SLC51B, IFI16, DNAJC28, ACRBP, OMG, HMX2, MMP28, YY2, SFRP5, GJA4, OR2A5, TSPAN16, ADGRG3,
C2orf72, PLPPR4, SFTA2, GJC2, LINC02560, EIF4E1B, ART3, SBSN, PRRT1, TNS1-AS1, MKNK2, PRB3, HTR1B, SP140, TRMT44, FAM178B, HID1, RRAGC, SDF4, SRGAP1, STARD10, GDF3, UNC45A, ZNF316, TIMP3,
TSPAN14, SLC22A4, EFR3B, GRB2, MAGEL2, API5, CAPN1, IGSF9, ZC3H7A, FAM217A, EBAG9, ZCCHC9, ADAMTS2, ZNF791, NODAL, C11orf42, WNT3, TP53BP1, VLDLR, TRAPPC14, BLVRB, TMEM243, ISCA1, TMPRSS5, TMEM139,
MMP26, GON4L, KCNQ3, SKIDA1, PSAP, COQ6, SPESP1, LFNG, CNGB3, RTN4RL2, PIK3IP1, PDS5B, TGFBR3L, BMP1, SLC12A1, CLYBL, WDHD1, KCNK5, ASNSD1, HMGA1, NET1, VSTM2A, RTL8B, RAB9B, CCDC163,
CNTD1, HTRA3, TUBA8, CA4, RDH10, PATL1, CDKN2D, SEMA3G, C1R, ACBD6, SKAP2, POU2F2, CIART, STEAP2, IKZF2, PDK1, CCDC148, PRPS1, CLDN6, LDB1, TEX10, NEDD1, PTPN9, GATAD2B, MAP3K20,
RPL31, GPC3, POLR2I, CDK9, REEP1, RASIP1, MAEA, NEK11, ACOX1, VCAN, TMUB2, CELF1, TC2N, ABCC6, EPHB1, NME3, H3C10, ZFYVE19, ZNF664, SNAP47, SMCO4, RSPO2, OLFML2A, GSPT2, SMNDC1,
NFKBIE
